9-ING-41_SW1417
Homo sapiens, Harmonizome dataset Tahoe Therapeutics Tahoe 100M Perturbation Atlas

9-ING-41 perturbation in SW1417 cell line (Tahoe Therapeutics)

Set type: drug perturbation
Association: gene-drug perturbation associations by differential expression of gene following drug perturbation
Measurement: gene expression by RNA-seq

Increased expression (100):
- NEBL (nebulette)
- MACC1 (MET transcriptional regulator MACC1)
- TNFRSF21 (TNF receptor superfamily member 21)
- TPT1 (tumor protein, translationally-controlled 1)
- EEF2 (eukaryotic translation elongation factor 2)
- JMJD1C (jumonji domain containing 1C)
- UBE2H (ubiquitin conjugating enzyme E2 H)
- MYO1E (myosin IE)
- SLC12A2 (solute carrier family 12 member 2)
- EPS8 (EGFR pathway substrate 8, signaling adaptor)
- IGF2BP2 (insulin like growth factor 2 mRNA binding protein 2)
- MED13L (mediator complex subunit 13L)
- PCLO (piccolo presynaptic cytomatrix protein)
- RPS21 (ribosomal protein S21)
- RPS6 (ribosomal protein S6)
- ARHGAP42 (Rho GTPase activating protein 42)
- ARL6IP1 (ARL6 interacting reticulophagy regulator 1)
- MAN1A1 (mannosidase alpha class 1A member 1)
- RPL35A (ribosomal protein L35a)
- CDC42BPA (CDC42 binding protein kinase alpha)
- B4GALT5 (beta-1,4-galactosyltransferase 5)
- TPX2 (TPX2 microtubule nucleation factor)
- MKI67 (marker of proliferation Ki-67)
- ANKHD1 (ankyrin repeat and KH domain containing 1)
- CTNND1 (catenin delta 1)
- PARD3B (par-3 family cell polarity regulator beta)
- DOCK4 (dedicator of cytokinesis 4)
- STT3B (STT3 oligosaccharyltransferase complex catalytic subunit B)
- VCL (vinculin)
- NEK7 (NIMA related kinase 7)
- RAPGEF2 (Rap guanine nucleotide exchange factor 2)
- ARHGEF12 (Rho guanine nucleotide exchange factor 12)
- OSBPL10 (oxysterol binding protein like 10)
- SMURF2 (SMAD specific E3 ubiquitin protein ligase 2)
- CSNK1A1 (casein kinase 1 alpha 1)
- SPTBN1 (spectrin beta, non-erythrocytic 1)
- CALM2 (calmodulin 2)
- PATJ (PATJ crumbs cell polarity complex component)
- SIK3 (SIK family kinase 3)
- DSPP (dentin sialophosphoprotein)
- NPEPPS (aminopeptidase puromycin sensitive)
- GFPT1 (glutamine--fructose-6-phosphate transaminase 1)
- EIF1 (eukaryotic translation initiation factor 1)
- NCKAP1 (NCK associated protein 1)
- RPL34 (ribosomal protein L34)
- ARFGEF2 (ARF guanine nucleotide exchange factor 2)
- VPS13B (vacuolar protein sorting 13 homolog B)
- MAPK8 (mitogen-activated protein kinase 8)
- RPS2 (ribosomal protein S2)
- PARP14 (poly(ADP-ribose) polymerase family member 14)
- KRT20 (keratin 20)
- TGFBR2 (transforming growth factor beta receptor 2)
- H1-0 (H1.0 linker histone)
- ANKRD12 (ankyrin repeat domain 12)
- TRIM2 (tripartite motif containing 2)
- ARID1B (AT-rich interaction domain 1B)
- ERBIN (erbb2 interacting protein)
- STAU1 (staufen double-stranded RNA binding protein 1)
- YWHAZ (tyrosine 3-monooxygenase/tryptophan 5-monooxygenase activation protein zeta)
- EPCAM (epithelial cell adhesion molecule)
- DSCAM (DS cell adhesion molecule)
- MALT1 (MALT1 paracaspase)
- USP6NL (USP6 N-terminal like)
- ADNP (activity dependent neuroprotector homeobox)
- BCAS3 (BCAS3 microtubule associated cell migration factor)
- LPP (LIM domain containing preferred translocation partner in lipoma)
- SYNE2 (spectrin repeat containing nuclear envelope protein 2)
- RPL23 (ribosomal protein L23)
- OXR1 (oxidation resistance 1)
- SEC61A1 (SEC61 translocon subunit alpha 1)
- STAT1 (signal transducer and activator of transcription 1)
- TXNRD1 (thioredoxin reductase 1)
- UBR5 (ubiquitin protein ligase E3 component n-recognin 5)
- NSMCE2 (NSE2 SUMO ligase component of SMC5/6 complex)
- CREBBP (CREB binding lysine acetyltransferase)
- CD2AP (CD2 associated protein)
- RPLP1 (ribosomal protein lateral stalk subunit P1)
- SBF2 (SET binding factor 2)
- ZNRF3 (zinc and ring finger 3)
- ROCK2 (Rho associated coiled-coil containing protein kinase 2)
- PTPN1 (protein tyrosine phosphatase non-receptor type 1)
- HSPD1 (heat shock protein family D (Hsp60) member 1)
- GCC2 (GRIP and coiled-coil domain containing 2)
- RSL1D1 (ribosomal L1 domain containing 1)
- ETV6 (ETS variant transcription factor 6)
- EXT1 (exostosin glycosyltransferase 1)
- PSME4 (proteasome activator subunit 4)
- SERINC5 (serine incorporator 5)
- RND3 (Rho family GTPase 3)
- JUN (Jun proto-oncogene, AP-1 transcription factor subunit)
- ZFAND3 (zinc finger AN1-type containing 3)
- SVIL (supervillin)
- COG5 (component of oligomeric golgi complex 5)
- RPL26 (ribosomal protein L26)
- TJP1 (tight junction protein 1)
- YAP1 (Yes1 associated transcriptional regulator)
- ANKRD11 (ankyrin repeat domain 11)
- CREBRF (CREB3 regulatory factor)
- SNX9 (sorting nexin 9)
- BPTF (bromodomain PHD finger transcription factor)

Decreased expression (100):
- FTH1 (ferritin heavy chain 1)
- MAML2 (mastermind like transcriptional coactivator 2)
- EGR1 (early growth response 1)
- PTMA (prothymosin alpha)
- NDRG1 (N-myc downstream regulated 1)
- TMSB10 (thymosin beta 10)
- LDHA (lactate dehydrogenase A)
- PKM (pyruvate kinase M1/2)
- GPRC5A (G protein-coupled receptor class C group 5 member A)
- PPDPF (pancreatic progenitor cell differentiation and proliferation factor)
- FAT1 (FAT atypical cadherin 1)
- HLA-A (major histocompatibility complex, class I, A)
- SLC2A1 (solute carrier family 2 member 1)
- KRT18 (keratin 18)
- DLG1 (discs large MAGUK scaffold protein 1)
- PTPRN2 (protein tyrosine phosphatase receptor type N2)
- ATP1A4 (ATPase Na+/K+ transporting subunit alpha 4)
- SDK1 (sidekick cell adhesion molecule 1)
- SRRM2 (serine/arginine repetitive matrix 2)
- MGAT5 (alpha-1,6-mannosylglycoprotein 6-beta-N-acetylglucosaminyltransferase)
- SCD (stearoyl-CoA desaturase)
- FOSL1 (FOS like 1, AP-1 transcription factor subunit)
- LOC112694756 (uncharaterized LOC112694756)
- PERP (p53 apoptosis effector related to PMP22)
- SPDYA (speedy/RINGO cell cycle regulator family member A)
- ITGB4 (integrin subunit beta 4)
- HMGA1 (high mobility group AT-hook 1)
- KRT8 (keratin 8)
- HSP90B1 (heat shock protein 90 beta family member 1)
- CEMIP (cell migration inducing hyaluronidase 1)
- SERPINE2 (serpin family E member 2)
- GBE1 (1,4-alpha-glucan branching enzyme 1)
- SEMA3B (semaphorin 3B)
- CST3 (cystatin C)
- CD46 (CD46 molecule)
- MXD1 (MAX dimerization protein 1)
- SLCO4A1 (solute carrier organic anion transporter family member 4A1)
- ANO1 (anoctamin 1)
- PGK1 (phosphoglycerate kinase 1)
- CTSD (cathepsin D)
- P4HA1 (prolyl 4-hydroxylase subunit alpha 1)
- S100A10 (S100 calcium binding protein A10)
- NCOR2 (nuclear receptor corepressor 2)
- TINAGL1 (tubulointerstitial nephritis antigen like 1)
- TIMP2 (TIMP metallopeptidase inhibitor 2)
- FOS (Fos proto-oncogene, AP-1 transcription factor subunit)
- ZFP36L1 (ZFP36 like 1 zinc finger CCCH-type)
- UBE2C (ubiquitin conjugating enzyme E2 C)
- EEPD1 (endonuclease/exonuclease/phosphatase family domain containing 1)
- P4HB (prolyl 4-hydroxylase subunit beta)
- VEGFA (vascular endothelial growth factor A)
- TPM4 (tropomyosin 4)
- SCG2 (secretogranin II)
- PFN1 (profilin 1)
- EIF4G1 (eukaryotic translation initiation factor 4 gamma 1)
- ZKSCAN1 (zinc finger with KRAB and SCAN domains 1)
- NFIA (nuclear factor I A)
- CCND1 (cyclin D1)
- CLDN4 (claudin 4)
- FRAS1 (Fraser extracellular matrix complex subunit 1)
- TNIK (TRAF2 and NCK interacting kinase)
- TOB1 (transducer of ERBB2, 1)
- EXOC4 (exocyst complex component 4)
- GMDS (GDP-mannose 4,6-dehydratase)
- INTS6 (integrator complex subunit 6)
- ERO1A (endoplasmic reticulum oxidoreductase 1 alpha)
- STC2 (stanniocalcin 2)
- YBX1 (Y-box binding protein 1)
- TEAD1 (TEA domain transcription factor 1)
- UBA6 (ubiquitin like modifier activating enzyme 6)
- TPI1 (triosephosphate isomerase 1)
- TMEM123 (transmembrane protein 123)
- SPNS2 (SPNS lysolipid transporter 2, sphingosine-1-phosphate)
- BSG (basigin (Ok blood group))
- ACTN4 (actinin alpha 4)
- COPB2 (coat protein complex I subunit beta 2)
- CPLX2 (complexin 2)
- HM13 (histocompatibility minor 13)
- JUP (junction plakoglobin)
- POTEF (POTE ankyrin domain family member F)
- FTL (ferritin light chain)
- ITGA6 (integrin subunit alpha 6)
- POLR2A (RNA polymerase II subunit A)
- CLDN3 (claudin 3)
- GNPDA1 (glucosamine-6-phosphate deaminase 1)
- CMTM7 (CKLF like MARVEL transmembrane domain containing 7)
- L1CAM (L1 cell adhesion molecule)
- DENND1A (DENN domain containing 1A)
- S100A6 (S100 calcium binding protein A6)
- RYBP (RING1 and YY1 binding protein)
- PHLDA1 (pleckstrin homology like domain family A member 1)
- SHANK2 (SH3 and multiple ankyrin repeat domains 2)
- SETX (senataxin)
- SLC38A2 (solute carrier family 38 member 2)
- EP400 (E1A binding protein p400)
- ZMIZ2 (zinc finger MIZ-type containing 2)
- RUNX1 (RUNX family transcription factor 1)
- SPINT2 (serine peptidase inhibitor, Kunitz type 2)
- FMNL2 (formin like 2)
- SLTM (SAFB like transcription modulator)
